Set: CPC006 WSUDLCL2 6H-temsirolimus [ci779]-10.0
Species: Homo sapiens
Database: Enrichr library LINCS L1000 Chem Pert
Set type: genes differentially expressed after treatment with a drug or compound
Resource: https://clue.io/

Up-regulated or higher (66):
C2CD5, RBCK1, NTRK2, RAB11FIP2, KIF18B, ATP6V1E1, PYGL, P2RY14, HACL2, PDE4DIP, CDC14A, AZGP1P1, KIF25, CASKIN2, ABCF2, NOX4, ISYNA1, HUNK, ABCD3, CDC27, AVEN, ATP6V0A2, TCF12, IRF5, GREM2,
KDM4B, IL22RA1, KIAA0513, FGA, ADD3, CHAC1, GCLC, ITIH3, DNAH3, H2BC8, HUS1, APEH, P2RY2, JUN, CCL17, SMYD3, TMED10, KIR3DL1, ITGB2, PRSS23, ARFGAP1, ILF3, APOE, BCL10, CHD7,
ATF2, IDH2, CALU, HOOK2, BORA, KIAA0509, KRIT1, GAS2, MYLK, ADAM28, HMGA2, MVB12B, PLCE1, ASB4, DIDO1, EPS8

Down-regulated or lower (72):
- AAGAB (alpha and gamma adaptin binding protein)
- AFF1 (ALF transcription elongation factor 1)
- AGGF1 (angiogenic factor with G-patch and FHA domains 1)
- ALDH3B1 (aldehyde dehydrogenase 3 family member B1)
- ALDH7A1 (aldehyde dehydrogenase 7 family member A1)
- ALDOB (aldolase, fructose-bisphosphate B)
- ANO1 (anoctamin 1)
- APMAP (adipocyte plasma membrane associated protein)
- APOOL (apolipoprotein O like)
- ARID3B (AT-rich interaction domain 3B)
- ARIH1 (ariadne RBR E3 ubiquitin protein ligase 1)
- ATP2A3 (ATPase sarcoplasmic/endoplasmic reticulum Ca2+ transporting 3)
- ATP2B2 (ATPase plasma membrane Ca2+ transporting 2)
- ATXN2L (ataxin 2 like)
- B4GALT7 (beta-1,4-galactosyltransferase 7)
- BBX (BBX high mobility group box domain containing)
- BCL2 (BCL2 apoptosis regulator)
- BID (BH3 interacting domain death agonist)
- BRAP (BRCA1 associated protein)
- BZW1 (basic leucine zipper and W2 domains 1)
- C1orf35 (chromosome 1 open reading frame 35)
- C6orf62 (chromosome 6 open reading frame 62)
- CA12 (carbonic anhydrase 12)
- CADM4 (cell adhesion molecule 4)
- CAPRIN2 (caprin family member 2)
- CASP6 (caspase 6)
- CCDC15 (coiled-coil domain containing 15)
- CCR9 (C-C motif chemokine receptor 9)
- CD59 (CD59 molecule (CD59 blood group))
- CDK13 (cyclin dependent kinase 13)
- CDK5RAP3 (CDK5 regulatory subunit associated protein 3)
- CETN3 (centrin 3)
- CREBBP (CREB binding lysine acetyltransferase)
- CRLF1 (cytokine receptor like factor 1)
- CYP51A1 (cytochrome P450 family 51 subfamily A member 1)
- DDX10 (DEAD-box helicase 10)
- DMWD (DM1 locus, WD repeat containing)
- DSG2 (desmoglein 2)
- DYRK1B (dual specificity tyrosine phosphorylation regulated kinase 1B)
- EHD1 (EH domain containing 1)
- EPOR (erythropoietin receptor)
- ERG (ETS transcription factor ERG)
- ETV5 (ETS variant transcription factor 5)
- FAM184A (family with sequence similarity 184 member A)
- FPGS (folylpolyglutamate synthase)
- GAPDH (glyceraldehyde-3-phosphate dehydrogenase)
- GNAT1 (G protein subunit alpha transducin 1)
- GRN (granulin precursor)
- HNRNPL (heterogeneous nuclear ribonucleoprotein L)
- INPP1 (inositol polyphosphate-1-phosphatase)
- KCND3 (potassium voltage-gated channel subfamily D member 3)
- KPLCE (KPRP N-terminal and LCE C-terminal like protein)
- KRT84 (keratin 84)
- LDB3 (LIM domain binding 3)
- MAP4K5 (mitogen-activated protein kinase kinase kinase kinase 5)
- MELK (maternal embryonic leucine zipper kinase)
- MTCL1 (microtubule crosslinking factor 1)
- NSUN5P1 (NSUN5 pseudogene 1)
- OLFML2B (olfactomedin like 2B)
- OR10J1 (olfactory receptor family 10 subfamily J member 1)
- OR7A5 (olfactory receptor family 7 subfamily A member 5)
- PAFAH1B3 (platelet activating factor acetylhydrolase 1b catalytic subunit 3)
- PAX8 (paired box 8)
- PEA15 (proliferation and apoptosis adaptor protein 15)
- PGGT1B (protein geranylgeranyltransferase type I subunit beta)
- PNOC (prepronociceptin)
- RTN3 (reticulon 3)
- SERPINA6 (serpin family A member 6)
- SLC14A2 (solute carrier family 14 member 2)
- SLC38A6 (solute carrier family 38 member 6)
- TMEM106C (transmembrane protein 106C)
- WSB1 (WD repeat and SOCS box containing 1)
